# CPC008 HEPG2 6H-BRD-K63712590-10.0

Organism: Homo sapiens
Source: Enrichr library LINCS L1000 Chem Pert
Set type: genes differentially expressed after treatment with a drug or compound
Resource: https://clue.io/

Up-regulated or higher (35):
ACAA2, ADAM12, ADAM17, ADH5, ASS1, ATP6V0E1, ATXN10, CAB39, CAPG, CARMIL1, CCL5, COIL, COMMD4, CYP51A1, DEFB1, DKFZP434A062, ENDOU, IDUA, IL12A, IMPG1, ITGA4, JPT2, KLHL9, KNG1, KNOP1,
NPEPL1, NQO2, PCLAF, RAB11FIP2, REEP4, RPA1, RREB1, SPDL1, TNK2, UTP14A

Down-regulated or lower (25):
- AAK1 (AP2 associated kinase 1)
- ADD3 (adducin 3)
- ADGRB1 (adhesion G protein-coupled receptor B1)
- ARL6IP4 (ARF like GTPase 6 interacting protein 4)
- ATF7IP (activating transcription factor 7 interacting protein)
- ATP2A3 (ATPase sarcoplasmic/endoplasmic reticulum Ca2+ transporting 3)
- BAHD1 (bromo adjacent homology domain containing 1)
- CCP110 (centriolar coiled-coil protein 110)
- CIB2 (calcium and integrin binding family member 2)
- CPNE6 (copine 6)
- DNTTIP2 (deoxynucleotidyltransferase terminal interacting protein 2)
- DSP (desmoplakin)
- EIF4B (eukaryotic translation initiation factor 4B)
- ELK4 (ETS transcription factor ELK4)
- EPB41L1 (erythrocyte membrane protein band 4.1 like 1)
- GAPDH (glyceraldehyde-3-phosphate dehydrogenase)
- IGFBP1 (insulin like growth factor binding protein 1)
- IPO13 (importin 13)
- KDM3A (lysine demethylase 3A)
- MYLK (myosin light chain kinase)
- NR2C2 (nuclear receptor subfamily 2 group C member 2)
- NR2E1 (nuclear receptor subfamily 2 group E member 1)
- PIK3CA (phosphatidylinositol-4,5-bisphosphate 3-kinase catalytic subunit alpha)
- REX1BD (required for excision 1-B domain containing)
- TBC1D31 (TBC1 domain family member 31)
